Phenolphthalein
Homo sapiens, Enrichr library LINCS L1000 Chem Pert Consensus Sigs

Set type: genes differentially expressed after treatment with a drug or compound
Resource: https://maayanlab.cloud/sigcom-lincs/#/Download

Up-regulated or higher (245):
ABCC1, ABITRAM, ACTB, ADM, ADORA2B, AGT, AKR1C1, AKR1C2, AKR1C3, ALDH1A1, ALDH3A2, ALOX5AP, ANOS1, APBB2, APOBEC3B, APOC1, AQP3, AQP4, ARF3, ATP1B1, ATP2B1, B4GALT3, BCL3, BCL7B, BIK,
BSG, CA12, CA2, CALR, CCDC86, CCR5, CCR7, CD164, CD46, CD53, CD74, CD9, CDCA4, CEP70, CHI3L1, CHI3L2, CHN1, CHRNA1, CHST2, CLNS1A, CNOT3, CNPY3, COL4A5, CP, CTSH,
CTSZ, CXADR, CXCL10, DDX47, DHCR7, DNAJA3, DSTN, EFEMP1, EFR3A, EIF4G1, ELOVL5, ENAH, ENC1, ENO2, ENTPD1, EXT1, FADS2, FASN, FBN2, FCER1A, FEZ1, FGFR3, FLOT1, FOSL1, FOXF2,
FPR1, FTH1, FTL, G6PD, GANAB, GCLC, GCLM, GDF15, GEM, GFAP, GNLY, GPR183, GPR37, GPRC5A, GRB2, GSTT1, GZMB, HIC2, HOXB2, HPGD, IDH3A, IDO1, IER2, IER3, IFI30,
IFNAR1, IL2RB, IL7R, IMPA2, ITGB2, ITGB4, JUND, KCNJ15, KCNJ2, KDM5C, KLHDC3, KRAS, KRT16, KRT17, KRT7, KTN1, LAMP3, LDOC1, LGALS2, LIMCH1, LMO3, LRIG1, LRRC1, LTF, LYPD3,
MAGOH, MAN1C1, MAPK6, MBOAT7, MET, MKNK1, MLF2, MMP12, MTCL1, MYCL, MYO6, NAA15, NEDD9, NLRP2, NMT2, NNAT, NQO1, NREP, NRGN, NRIP3, NSFL1C, NXN, OXA1L, P2RX4, P3H2,
PAK4, PDE4D, PFN2, PGC, PGGHG, PI3, PKM, PLBD1, PLD3, PLOD2, PLPP3, PMP22, POR, POSTN, PPP2R5E, PPT1, PRPF19, PSG5, PSMD3, PTMS, RAI14, RGCC, RGS2, ROGDI, RPS6KA1,
RRP15, RRS1, RXRA, S100A8, SDC2, SELENBP1, SERPINI1, SF3B4, SFTPB, SH3GLB2, SHROOM2, SHTN1, SINHCAF, SLC1A3, SLC2A1, SLC38A1, SLC6A6, SLC6A8, SLC7A11, SLC7A8, SMAD7, SMARCD1, SNRPB, SOCS1, SOX9,
SP3, SPON1, SPON2, SRC, SSBP3, SSX1, ST18, STK38L, STX3, TAF2, TAGLN2, TES, TFEC, TFRC, TGFB1, TGFBR3, TGM2, TKT, TLK2, TMEM165, TMEM259, TNC, TNFRSF21, TPD52, TPM4,
TPSAB1, TPSB2, TRAPPC3, TRIB3, TRIM13, TRIM2, UBE2S, USP3, UXS1, VEGFA, VPS37C, VPS72, VSNL1, VTCN1, YES1, YME1L1, ZEB1, ZFP36L2, ZNF586, ZNF91

Down-regulated or lower (247):
ACACB, ACAT1, ACOT7, ADD3, ADGRG2, ADH1B, ADIPOQ, ADIRF, ADRA2A, AEBP1, AGTR1, AKAP12, ANXA1, ANXA6, AOX1, APOLD1, ARHGAP29, ARHGEF40, ARHGEF9, ARMCX1, ASAP2, ATOX1, ATP1A2, ATP2A2, BEX1,
BIRC3, BRCA1, BRCC3, BTN3A2, C7, CAMLG, CASP2, CAST, CAV2, CBR3, CD200, CDC42EP3, CDH2, CEACAM5, CEACAM6, CEP57, CFD, CHGB, CLEC11A, CLTB, CNN1, CNOT9, COG7, COL14A1, COL15A1,
COLEC11, COMP, COX7A1, CPE, CPT1A, CRIP1, CRISP3, CTBP2, CXCL12, CYP1B1, CYTL1, DCLK1, DCN, DECR1, DEFB1, DES, DIAPH2, DLK1, DNAJB4, DNAJB6, DPYSL2, DPYSL3, DYNLL1, ECM2, EHD3,
EIF3G, EIF4EBP2, ELOB, ENPP1, FBXO11, FHL1, FHOD3, FKBP5, FMO1, FNBP1, G0S2, GAS1, GMDS, GNAL, GNG11, GREB1, GREM1, HOXC6, HSD17B11, HSPA1A, HSPA6, ICAM2, IFFO1, IFI27, IFI44,
IFI44L, IFI6, IGF1, IGFBP5, IMPACT, ISG15, ISL1, ITIH5, ITM2A, ITSN1, JADE3, KANK2, KCNK12, KCTD12, KIAA0753, KLF2, KLF6, KRCC1, L1CAM, LAMP5, LEFTY1, LMOD1, LXN, MAFB, MARCKS,
MATN2, MFAP5, MGLL, MGP, MIA, MKNK2, MN1, MPO, MYCN, MYH11, NAP1L1, NID2, NLGN4X, NMRK1, NOTCH2NLA, NPIPB3, NPY1R, NR2F2, NRN1, NSDHL, NT5E, NUAK1, OAS3, OGN, OLFM1,
PAN2, PCDH9, PCM1, PCTP, PDGFRL, PDZRN3, PEBP1, PFKFB3, PLAT, PLN, PODXL, POLR2I, PPP1R1A, PPP1R3C, PPP1R7, PPP3CA, PRKACB, PRSS3, PTEN, PTGER2, PTGER3, PTHLH, PTK6, PXMP2, RAI2,
RARRES2, RASA4, RBM34, RET, RGS5, RMND5A, RNF125, RPIA, RPL36, RPS26, RPS4Y1, RRAGD, S100P, SARAF, SCNN1A, SERINC5, SERPINE2, SFRP1, SFRP4, SGCE, SIGLEC1, SKAP2, SLC24A3, SLC27A6, SLPI,
SMARCC1, SMS, SORBS1, SP110, SPARC, SPINK1, SRPX, STAR, STAT1, STK10, STUB1, SYT1, TARP, TCN1, TFF1, TFF3, TFPI2, THBS1, THBS2, THBS4, TLE1, TMEM255A, TNS1, TRAPPC12, TRAPPC2,
TSPAN7, TSPYL5, TUBB6, UBL5, UBQLN2, UTP14A, VDAC1, VPS28, VPS4B, WT1, WWP1, XPNPEP1, ZBED8, ZBTB16, ZBTB20, ZC3HAV1, ZDHHC11, ZFPM2, ZNF185, ZNF426, ZNF721, ZW10
